Gene list: CPC014 SKB 24H-km 00927-10.0
Species: Homo sapiens
Database: Enrichr library LINCS L1000 Chem Pert
Set type: genes differentially expressed after treatment with a drug or compound
Resource: https://clue.io/

Up-regulated or higher (185):
DSG2, APMAP, GNB5, ALOX15B, AP1S1, ITGA2B, ELAVL4, DPY19L2P2, ALDH1B1, BEST2, CASQ2, CDK10, LDLRAP1, MELK, CMPK1, AKAP9, AURKA, CEP104, HSPH1, GP9, LAMA3, ATP6V0A2, ZNF586, ARFIP2, H2BC21,
SPAG7, CDO1, HAB1, ALDH3A2, CASKIN2, CASP7, ABCD1, GNB1, ALG8, CDKN2A, ASB4, FAS, ITCH, ATXN1, NOTCH1, INPP1, ATM, ATRN, TCP10L3, ARL4C, KCNK10, NT5DC2, DRG1, COL1A1, NFE2L2,
HMBS, RASA1, ST6GALNAC2, ECEL1, ITGA7, CANT1, DNPH1, TMEM259, GOLGA1, TOR1A, BAP1, KRIT1, ACAT2, ARNT, TNFRSF4, CDC25A, C1QA, GUCY1B2, FKBP3, ADCY9, PLEKHM1, CDC14B, FAM117A, C6orf62, CNOT4,
NIBAN1, PROS1, REX1BD, SLC35B1, CD80, DCTN5, NAXD, CAPRIN2, EPS8L1, CTNNA1, AHCY, CPNE3, CA12, PLXND1, BASP1, ATP5MG, HPRT1, ELK1, CCT6A, FLT1, GK, ABCC6, TAF7L, C9ORF38, ERBB3,
GTF2E2, PNP, C6orf120, CD1B, APBB2, ZNF862, APLNR, APOOL, DHX32, TMEM97, GRTP1, CCL18, ANXA7, CACNA1D, ITGA8, ENPP1, CA9, HMGXB4, SLC35F6, C2orf72, CHRDL1, CREBL2, PAICS, DENND3, HNRNPL,
ADAM3A, RMC1, HFE, FKBP1B, AHCYL2, NFKB2, RETREG2, DHRS12, CD164, SEPTIN6, PIK3R3, ACLY, ACOT9, BAX, DDO, BCL7B, MIF, ERBB2, CERS4, CAPN6, FAM8A1, ARID1A, CS, ARHGAP28, ALDOB,
AKAP10, CINP, ALMS1, MAP3K4, EPB41L1, APOA1, HLA-DRA, GHR, C14orf93, FRS2, CLSTN1, MINDY1, AKAP1, RIPOR1, C1QB, SPX, ALAD, BTN2A2, TMEM230, GNAS, SLC25A14, CORO1A, CLP1, BHMT2, MTERF3,
ANGPTL2, ASS1, IGHM, KIR3DL1, PTK2B, DAG1, FRMD4B, KNOP1, ARHGDIA, ARPP19

Down-regulated or lower (208):
AAMDC, AARSD1, AASDHPPT, ABI2, ACTR2, ACVR1, ADCK2, ADH5, ADSL, AKAP13, AKIRIN2-AS1, ALG12, ALMS1, ALX3, ANK2, APOBEC3G, ARB2A, ARHGAP25, ARHGAP33, ARHGEF3, ASAP2, ASAP3, ASB9, ASF1A, ASGR1,
ATF4, ATMIN, ATP5PD, ATP6V1C1, ATP8B2, ATRAID, ATXN3, AURKA, BCLAF1, BCR, BHLHE40, BICD2, BLCAP, BLK, BPHL, BTBD3, CA4, CACNB1, CACYBP, CAD, CALML4, CALY, CAMK2G, CAND1, CAND2,
CAPRIN1, CCDC25, CCDC81, CCZ1, CD24, CD247, CD52, CDC14A, CDC27, CDC45, CDH6, CDHR1, CENPE, CFLAR, CHIC2, CHRNG, CLCA1, CLEC1B, CLN3, CNOT7, COCH, COIL, COL19A1, COMT, COPS2,
CORT, CREB1, CREBZF, CROCCP3, CRTC1, CRYZ, CYTH2, DDX49, DENR, DGCR6L, DICER1, DNAJC6, EIF3M, EIF4G1, ENTREP3, EPRS1, EPS8L3, ERBIN, EYA2, FAM131B, FASTKD2, FERMT2, FOSL1, FRMPD4, GABBR2,
GABRR2, GAP43, GAPDH, GDI2, GLOD4, GM2A, GNAT1, GPR65, GRM4, HAX1, HBB, HDAC6, HEMK1, HLA-DMA, HSD17B11, ID3, ID4, IER3IP1, IFNA14, IFNA16, IFNGR1, IGFALS, IGFBP1, IKBKB, IL1A,
IL22RA1, ILK, INHBE, IQGAP1, ISG20, ISL1, JAG1, JAK2, JPT2, KDM4A, KDM6A, KIF5C, KIR2DL2, KLK2, KNL1, KRT33A, KXD1, LGI1, LILRB2, LINC01565, LPCAT4, LSM5, MAGOHB, MAP1LC3C, MEAK7,
MFAP3L, MFNG, MNAT1, NAV2, NCKAP1, NOSIP, NPHS1, NPHS2, NR2F6, NRCAM, NRG1, NRIP3, NTRK2, NTS, NUCB2, NUP133, NUP98, OGT, PDE4DIP, PHC1, PKLR, PLK1, PLSCR2, PMM2, POLR1HASP,
PPAN, PPP1CA, PPP2R5D, PPP4C, PRKAR1B, PRPF40A, PTGDR, PTGER3, QKI, RAP1GAP, RFC2, RFX5, RITA1, RNF114, RNMT, SH3BP5, SHB, SLC19A4P, SLC29A1, SLF2, SMNDC1, TAPBPL, TCERG1, TCF12, TCF3,
TESK1, TM9SF1, TMEM161A, TOP2A, UTP25, ZNF132, ZP2, ZRSR2
